Organism: Homo sapiens
Source: Enrichr library L1000 Kinase and GPCR Perturbations
Set type: genes differentially expressed after knockdown, knockout, mutation or overexpression of the named gene
Resource: https://clue.io/

Up-regulated or higher (300):
ABHD6 ABL2 ACKR5 ACRV1 ACTL7A ACTL7B ADAM18 ADAM3A ADRB3 AFDN AFF4 AHI1 AHNAK AKAP3 AKAP5 AMELY ANKRD7 APBA1 ASCL2 ASMTL-AS1 ATOH1 ATXN7L1 ATXN8OS AVPR1B BCAP29
BMP3 BRS3 BTG4 BTN2A2 BTN2A3P C10orf95 C22orf31 C2CD2 C5AR2 CACNA1F CAPN10 CASS4 CATSPERZ CCDC70 CCDC87 CDC5L CDK5R1 CDKL2 CDS1 CDYL CEBPZ CELF1 CFAP46 CHRNA4 CIITA
CLN8 CLTB COL19A1 COL4A3 CRHR2 CRIP1 CST8 CT62 CTAGE1 CXCR5 CYLC1 CYLC2 CYP4A22 DCTN6 DDX3X DGKE DKFZP434C153 DLGAP2 DMRT1 DNAH3 DNAJA4 DNAJC17 DNM2 DOCK5 DPP6
DRP2 DST DUSP21 ECE1 EFCC1 EFNA2 EHD4 ELL2 ELOA2 EPPIN EXOC5 EYA3 FAM174B FAM182B FAM186A FAM204A FAM215A FAM66D FBXW11 FGF3 FLJ11292 FOXB1 FOXN3-AS2 FRK GABRB2
GAN GAS8-AS1 GNG13 GNL3L GPR12 GPR135 GPR39 GPT GRIK3 GSG1 GSTT4 H2BC11 HERC3 HERC4 HIPK3 HLA-DRB4 HLA-DRB6 HMOX2 HOXB8 HTR6 IFNA10 IFNA7 IFT122 IFT54 IGF2R
IL11 IL21 INE1 ING2 INSL6 IPO8 IVD IZUMO4 JHY KCNJ9 KIF25 KIR3DX1 KLHL11 KLHL36 KRT8P12 KRTAP1-3 KRTAP4-7 KTN1 LAMC3 LBX1 LCAT LDHAL6B LENEP LHCGR LILRB5
LIMD1 LINC00472 LINC01587 LMTK2 LOC100130331 LOC100131298 LOC100507164 LOC441601 LOC647070 LRRC3 LRRC36 LRRC37BP1 LYZL6 MAGEB3 MAP3K13 MAP3K2 MAP3K9 MARCHF2 MCL1 MELTF MFAP3L MIER2 MMP27 MPHOSPH6 MRPL41
MS4A5 MTA2 MYCNOS MYO5A NEU3 NFKB2 NKX2-8 NPY6RP NR2C2 OAZ3 ODF1 OMP OR2S2 OR7E156P OR7E19P OTOF P2RX2 PARD6B PAX7 PCYT1A PDGFB PDHA2 PDPK1 PGK2 PGP
PIAS2 PIK3C3 PIWIL2 PKD2L2 PLA2G2E PLA2G2F PPARA PPARD PPEF2 PPIEL PPP1R13L PPP1R2C PPP2R5B PRDM5 PRM1 PRM2 PRO2012 PRPS1L1 PRR34 PRSS53 PSG11 PSMC3 PSME4 PTPN21 PTPRJ
RBM25 RBMXL2 RDH5 RFWD3 RFX2 RHO RMND5B RNF185 RPAIN RPGRIP1 RPS6KA6 RRN3P1 RSRC2 RUNX2 SAFB SAMD4A SBNO1 SCAND2P SCNN1D SH3TC2 SHANK1 SHANK2 SIPA1L1 SLC25A22 SLC25A31
SLC28A2 SLC39A9 SLC9A7 SMCP SNTB2 SNW1 SOX30 SPAG11A SPN SPPL2B SPTB SPTLC3 SSX7 STAM2 STX2 TAF13 TAS2R8 TBC1D22B TCHH TCP11 TGFA TLL2 TLR4 TNFRSF4 TNNI3K
TNP2 TPSG1 TREH TRIM48 TRPC5 TSSK2 UBQLN3 UPK2 VAC14 VENTXP1 VIPR2 WDFY3 WSCD2 XIAP ZC2HC1C ZHX3 ZNF205-AS1 ZNF208 ZNF215 ZNF287 ZNF391 ZNF460 ZNF614 ZP2 ZPBP

Down-regulated or lower (300):
CACNB1, PLPPR2, HLCS, CRYBA4, CD3G, FBXO22, MGAT3, LZTS1, HUNK, CREBBP, MAPK11, ANGEL2, ASB6, DOLPP1, ZNF16, SPEG, HAND2, RBMX, LRRN2, PCDHA9, PROC, KCND1, TRAV8-3, BOK, NUP188,
ZBP1, NDC80, MC1R, TNFSF12, ZNF813, SUMO4, ATF6, ZNF646, RIF1, TRAF2, CCDC57, ETV7, CEP135, SMARCC1, VEGFB, ZKSCAN5, PFAS, OR7A17, APOM, RITA1, ZNF197, SETD2, KCTD2, WARS2, CYP20A1,
THTPA, XRCC1, RNF2, DYRK1A, POU6F1, ZSWIM8, INVS, ACAD10, HOXC5, BAZ2A, SHARPIN, TTC28, P2RX3, ESS2, AZI2, RUSF1, UNC93A, RPS27, ATF7IP, CXCR3, OR3A2, PIGC, SMUG1, CDKL5, NUP214,
PLK4, GP1BA, LIME1, KCNK7, CDK13, CHRNA10, GRB10, MUS81, WIPI2, NPHP4, NSL1, RECQL5, WDR55, OR1F1, NRF1, SETD1A, FAM149B1, ARID3A, AZGP1P1, H3-4, FKRP, NCAPH2, RTEL1, OSBPL10, ENTREP3,
ZNF32, TAF6, FGL1, TMEM94, ZC4H2, ZNF783, TNK2, TRAFD1, MRM2, POLL, CEACAM6, HOXA3, NIN, ALG12, ADM2, PIK3C2B, SAA3P, IL23A, SYNJ2, MED27, TMEM115, CHD7, MAU2, MRPS14, RNF216,
PRODH2, TAB1, FSHR, FOXD2, NHLH2, EXT1, TBX6, DOCK10, H4C13, AMBRA1, MATN4, ARMC7, TRAF6, FRS3, IBTK, BRD7P3, ZNF74, NT5M, DYM, TMCO6, SUOX, IKZF4, PIK3R2, TOP3A, FLT3LG,
TAS2R7, FUT7, FAM3A, TFAP4, PHTF1, CACNA1I, LRCH1, TMPRSS5, CA5A, SUPT7L, HDAC6, TNPO2, OPRL1, ERAL1, CHD1L, RNF122, CCT8, B4GALT2, ZNF613, KBTBD4, SSTR1, C10orf88, TIMELESS, BRF1, ZDHHC4,
STAT5A, CCDC28B, SLC12A4, INTS15, MEST, CENPO, SAMD14, KIF5C, GPR137, PRCC, SDF2, DVL2, ZFP64, KIF11, ANTXR1, RECQL4, SOCS3, BRCA2, OGFOD3, MTNR1B, METTL25B, PRORP, LOC79999, DTX3, GABRR2,
TBXA2R, SYDE1, CDC25C, JMJD4, KIF20B, APBB1, KAT6A, MED12, BCL9, SNTB1, PCDHGC3, CD8B, NCLN, RPL7, KIF24, GPR107, STMN3, ZNF174, DHX58, KLF12, LINC00260, ACSL4, CBLB, HDGF, NKAIN1,
F10, KCNC2, SP2, BICRA, FAM110D, KSR1, LOC100506571, AVL9, CHRNE, DGCR8, TRIM17, OR2J2, RNASEH2B, ZNF639, PDLIM7, PRKDC, ARHGEF11, EXTL3, HCFC1, RPS17, TBC1D10B, SCGB2A1, NPTXR, ZNF444, PRIM2,
UCP3, ODR4, NARS1, FDPS, MRPS16, EXOSC2, KIAA0509, LOC79015, EXOC6B, RDH8, FGF22, ASMT, KCNC4, NPY2R, TRGV5, BTD, GALK1, RPL30, INTS7, SLC7A4, GRIP2, P2RY10, LOC729164, AURKA, CIZ1,
DLGAP1, XKR8, KDM4D, H2AC4, LOC646934, INPP5E, USP19, NUDT13, ZNF696, YME1L1, CIB2, SMAD6, ROM1, RALGAPA1, TP53I11, FANCG, ATRAID, SRRT, LSM5, CRYGC, MRTFA, AIRE, RBL1, LINC01558, LOC730227

Gene set: RIOK2 knockdown 96h HA1E
